CPC018 A549 24H-vorinostat-10.0
Homo sapiens, Enrichr library LINCS L1000 Chem Pert

Set type: genes differentially expressed after treatment with a drug or compound
Resource: https://clue.io/

Up-regulated or higher (114):
ABCB6, ACOT9, ACOX1, AHCYL2, ALAS1, ALG8, ALOX5AP, ANKRA2, ANKRD26, APOE, APOOL, ARHGAP28, ATXN2L, AVEN, B9D2, BAIAP2, BHMT2, BMP3, BNIP3, C1orf116, C1QA, C1QB, C9ORF38, CA12, CA14,
CACNA1D, CALCRL, CCKBR, CCNA1, CCNA2, CCND2, CDC14A, CEP104, CLCN7, CLEC16A, CLOCK, COL4A3, COPZ2, CREG1, CS, CSAD, DHRS12, DHX38, DST, EDNRA, EI24, EMG1, EPS8L1, ERBB3, FAM53C,
FBXO24, GHR, GNAI2, GNAI3, GSC2, H2BC4, HAB1, HLA-F-AS1, HNRNPL, ITFG1, ITGA4, ITGB4, ITPR1, JAG2, KCNF1, KCNK10, KCNQ2, KIAA0753, L1CAM, LAMB4, LAP3, LSM14A, MAP3K4, MTMR1, NOTCH1,
NPRL3, NPTN, NRF1, NUSAP1, ODR4, OPRM1, P4HA2, PAGR1, PLEKHM1, PNP, PPP6R1, PRNP, PTGES, PTMA, PTPN12, PTPN21, RAB11FIP2, RELB, RMC1, RREB1, SLC26A1, SOS2, ST8SIA3, STUM, SYTL2,
SZRD1, TAF1A, TAF4, TCP10L3, TMEM223, TMT1A, VCAM1, ZNF783, ZNF79, ZNF862, ZNF91, ZNHIT2, ZNHIT3, ZNHIT6

Down-regulated or lower (148):
AASDHPPT AASS ABCF2 ACTN4 ACTR2 ACVR1 ADAM11 ADGRE3 ADM ADSS2 AIMP2 ALDH6A1 ALDOB ALX3 AMIGO2 ANKRD12 AP1M2 APC2 APOB ARAP2 ARHGAP25 ASB9 ASCL1 ATP6V1D ATRAID
AURKA B3GALT1 B3GNT3 BECN1 BLCAP BMP6 BTBD3 CACFD1 CACNA1I CAND2 CAPZB CASKIN2 CASP10 CBLB CCDC81 CCDC92 CD81 CDHR1 CDKN1C CDV3 CENPM CFLAR CGGBP1 CHD3 CHL1
CLCNKB CLN3 CLOCK COL10A1 COL11A1 COMMD8 COPZ1 CRB1 CROCCP3 CRYZ CUL4B CUL9 CYP1A1 DAXX DCAF8 DDR1 DEGS1 DENR DIAPH2-AS1 DMAC2L DNAJC4 DPYSL3 DSP DUSP3 EHD1
EIF1AX EIF4A1 EIF4G1 ELF4 ELK4 EMX1 EP300 ERAP1 ERGIC3 ERLIN1 ESR1 FAM163A FAM50A FBXO11 FDFT1 FERMT2 FN1 FOXD2 FOXF1 FUBP1 GABRR2 GALE GDI2 GFI1B GHITM
GMIP GNG5 HBB HEG1 HLA-DMA HMGCS1 HNRNPH2 ICA1 IPO9 JMJD6 KCND3 KDSR LDB3 LOC100170939 METTL4 MSH6 MST1R MTCL1 MTDH MYO1F NOC2L NOSIP NRP2 PIGB PIGH
PMAIP1 POLD4 POP4 PRL PUS7L RFX5 RPAP1 SFN SGF29 SH3BP5 SHB SLF2 SMNDC1 STAT5B TIPARP TMCO1 TOP2A TP53 TSPAN6 UBE2L6 USP14 UTP25 VPS72
